Organism: Homo sapiens
Source: Harmonizome dataset Tahoe Therapeutics Tahoe 100M Perturbation Atlas
Set type: drug perturbation
Association: gene-drug perturbation associations by differential expression of gene following drug perturbation
Measurement: gene expression by RNA-seq

Increased expression (100):
- HSPA5 (heat shock protein family A (Hsp70) member 5)
- AHNAK (AHNAK nucleoprotein)
- SLC12A2 (solute carrier family 12 member 2)
- KRT20 (keratin 20)
- EZR (ezrin)
- FTH1 (ferritin heavy chain 1)
- CD55 (CD55 molecule (Cromer blood group))
- SNTB1 (syntrophin beta 1)
- LMO7 (LIM domain 7)
- PGK1 (phosphoglycerate kinase 1)
- KRT8 (keratin 8)
- FAM13A (family with sequence similarity 13 member A)
- ATXN1 (ataxin 1)
- FRY (FRY microtubule binding protein)
- PLOD2 (procollagen-lysine,2-oxoglutarate 5-dioxygenase 2)
- MAML3 (mastermind like transcriptional coactivator 3)
- SLC45A4 (solute carrier family 45 member 4)
- ATF3 (activating transcription factor 3)
- HDLBP (high density lipoprotein binding protein)
- FNDC3B (fibronectin type III domain containing 3B)
- ATP1B1 (ATPase Na+/K+ transporting subunit beta 1)
- H1-0 (H1.0 linker histone)
- POF1B (POF1B actin binding protein)
- PTPRK (protein tyrosine phosphatase receptor type K)
- EMP1 (epithelial membrane protein 1)
- BAIAP2L1 (BAR/IMD domain containing adaptor protein 2 like 1)
- ERO1A (endoplasmic reticulum oxidoreductase 1 alpha)
- FOSB (FosB proto-oncogene, AP-1 transcription factor subunit)
- JUN (Jun proto-oncogene, AP-1 transcription factor subunit)
- FBXO32 (F-box protein 32)
- PDE4D (phosphodiesterase 4D)
- PPP1R15A (protein phosphatase 1 regulatory subunit 15A)
- PDIA4 (protein disulfide isomerase family A member 4)
- ENO1 (enolase 1)
- FOS (Fos proto-oncogene, AP-1 transcription factor subunit)
- CCSER1 (coiled-coil serine rich protein 1)
- GAPDH (glyceraldehyde-3-phosphate dehydrogenase)
- KDM3A (lysine demethylase 3A)
- PITPNC1 (phosphatidylinositol transfer protein cytoplasmic 1)
- SCD (stearoyl-CoA desaturase)
- NT5DC3 (5'-nucleotidase domain containing 3)
- TNFRSF10B (TNF receptor superfamily member 10b)
- P4HA1 (prolyl 4-hydroxylase subunit alpha 1)
- AGR2 (anterior gradient 2, protein disulphide isomerase family member)
- MYH14 (myosin heavy chain 14)
- CANX (calnexin)
- TNS1 (tensin 1)
- RHPN2 (rhophilin Rho GTPase binding protein 2)
- KRT18 (keratin 18)
- PAPSS2 (3'-phosphoadenosine 5'-phosphosulfate synthase 2)
- EPB41L5 (erythrocyte membrane protein band 4.1 like 5)
- WDR45B (WD repeat domain 45B)
- NT5C2 (5'-nucleotidase, cytosolic II)
- SORL1 (sortilin related receptor 1)
- NAALADL2 (N-acetylated alpha-linked acidic dipeptidase like 2)
- PRKN (parkin RBR E3 ubiquitin protein ligase)
- AFF1 (ALF transcription elongation factor 1)
- GMDS (GDP-mannose 4,6-dehydratase)
- PRELID2 (PRELI domain containing 2)
- GNGT1 (G protein subunit gamma transducin 1)
- LPIN2 (lipin 2)
- CTBP2 (C-terminal binding protein 2)
- VIM (vimentin)
- BACE2 (beta-secretase 2)
- UGDH (UDP-glucose 6-dehydrogenase)
- EXOC4 (exocyst complex component 4)
- LPP (LIM domain containing preferred translocation partner in lipoma)
- SPDYA (speedy/RINGO cell cycle regulator family member A)
- ANXA1 (annexin A1)
- HSD17B2 (hydroxysteroid 17-beta dehydrogenase 2)
- TRIB1 (tribbles pseudokinase 1)
- ACTN4 (actinin alpha 4)
- PMM2 (phosphomannomutase 2)
- OXSR1 (oxidative stress responsive kinase 1)
- ANXA2 (annexin A2)
- TLE4 (TLE family member 4, transcriptional corepressor)
- CXCL8 (C-X-C motif chemokine ligand 8)
- BTBD9 (BTB domain containing 9)
- SLC2A1 (solute carrier family 2 member 1)
- ABCC3 (ATP binding cassette subfamily C member 3)
- LSR (lipolysis stimulated lipoprotein receptor)
- FOXO3 (forkhead box O3)
- B4GALNT3 (beta-1,4-N-acetyl-galactosaminyltransferase 3)
- KLF6 (KLF transcription factor 6)
- ZMYND8 (zinc finger MYND-type containing 8)
- ARHGAP32 (Rho GTPase activating protein 32)
- PIP5K1B (phosphatidylinositol-4-phosphate 5-kinase type 1 beta)
- ITGA1 (integrin subunit alpha 1)
- MECOM (MDS1 and EVI1 complex locus)
- DUSP16 (dual specificity phosphatase 16)
- PDE10A (phosphodiesterase 10A)
- TOX3 (TOX high mobility group box family member 3)
- HKDC1 (hexokinase domain containing 1)
- UTRN (utrophin)
- CYSTM1 (cysteine rich transmembrane module containing 1)
- ABTB2 (ankyrin repeat and BTB domain containing 2)
- CCNYL1 (cyclin Y like 1)
- STXBP5 (syntaxin binding protein 5)
- MGLL (monoglyceride lipase)
- SLC38A1 (solute carrier family 38 member 1)

Decreased expression (100):
TXNRD1, RPS2, RPL21, ADARB1, MBNL1, RPS12, ANKRD12, PABPC1, PDZD8, ARHGEF12, TAF15, RPL37A, ATAD2, RPS6, PLAUR, DSCAM, GOLGA4, RPS3, LIMA1, KMT2C, RBM39, CTNND1, RPS19, RPL7, PHF20L1,
GSK3B, LUC7L3, HNRNPA2B1, FAM135A, KDM6A, RPL9, PRRC2C, SAMD12, ERBIN, RPL11, TAF1D, MYO6, AKAP9, UACA, ANKRD17, PPP6R3, RB1CC1, NFKBIZ, TOP2A, ANKRD11, EIF4G2, SPAG9, TEAD1, RPL5, B2M,
CNBP, SMG1, TAF2, NIPBL, WWC1, RPL23, EIF3H, ZNF207, RSF1, ASAP1, COG5, IPO7, PTEN, CSNK1A1, RPS11, CLTC, NUFIP2, RPS17, ACTR2, UBR5, ARGLU1, ANKHD1, CCNL1, PIK3C2A, EFR3A,
NSMCE2, RPL37, NPM1, MACF1, POTEF, RPS16, MUC5AC, HERC1, RPLP2, DSTN, KDM2A, EIF3A, JMJD1C, ARID4B, KMT2E, PPP1R12A, CKAP5, PCBP2, DIAPH3, NCKAP1, ELF3, ZDHHC20, PNISR, MSN, CEP350

Gene list: Cloxacillin (sodium)_HT-29
Cloxacillin (sodium) perturbation in HT-29 cell line (Tahoe Therapeutics)
